Organism: Mus musculus (genes given as human orthologs)
Source: Harmonizome dataset RummaGEO Drug Perturbation Signatures
Set type: drug perturbation
Association: gene-drug perturbation associations by differential expression of gene following drug perturbation
Measurement: gene expression by RNA-seq

Increased expression (86):
REL UAP1L1 COL5A1 OGFR PSME2 PNP C1QL1 CFB IRF7 ZNRF1 LTF ITGA2 NEURL3 LCN2 SPATS2L SHISA5 MFSD12 ATP13A4 TNFAIP3 GCNT3 CD55 BGN CRTAC1 PALM2AKAP2 DDIT3
FZR1 PGM1 SLC25A25 AKAP13 CTSB FAM167A BMP2 DAB2IP SLC5A1 NADK CSRNP1 DAB2 PDK4 CCL2 LGALS9 STX11 MMP16 COLEC10 P2RX4 GSS CPE ADAMTS12 PRMT2IP RAB20 EGR1
APOF FSCN1 LY6E LAMA3 RALB EPB41L1 HOXB6 PLK2 RTN4 PSMB10 C3orf80 SLC37A1 GBA1 NFKBIA LRIG1 LAMP1 ASNS PSMA1 PSME1 FABP5 HGSNAT FOXS1 CDH5 BST2 HOXD11
VSIG4 CD9 PTGDS IGFBP6 OGA PIAS4 IL1RN C6 UBE2L6 ATP6V1B2 SPARC

Decreased expression (21):
ACOX1, ACTB, ACTL6B, CA3, CALD1, CITED2, DTD2, EWSR1, FGF1, FUS, GMNC, IGF1, LIFR, MSH6, NKX1-2, NRP1, NT5E, PIGR, POLR3G, SOX12, TCF24

Gene set: GSE241036_4_v_3_ethanol_mouse
hepatocytes wt liver vs hepatocytes tko liver sms1/sms2/smsr (RummaGEO, )
Study: GSE241036
Link: https://rummageo.com/term-search?q=GSE241036
